# Metronidazole-1500 mg/kg in Water-Rat-Liver-3d

Organism: Rattus norvegicus
Source: Enrichr library DrugMatrix
Set type: genes differentially expressed in rat or human cells and tissues after a compound
Resource: https://ntp.niehs.nih.gov/drugmatrix/

Up-regulated or higher (302):
Aadac, Aadat, Abcb6, Abcc3, Acadm, Acox1, Acsl4, Acsm2, Adamts1, Adh4, Adora3, Adtrp, Akr1c14, Akr1d1, Akr7a3, Alb, Anapc2, Ankrd13c, Apcs, Apoa1, Apoa2, Apoa5, Apoe, As3mt, Asgr1,
Tat, Atp5f1a, Atp5mf, Atp5pb, Atp5po, Avpr1a, Baat, Babam2, Bet1, Bola1, Btf3, Bzw1, C1galt1c1, C4bpb, C9, Calm2, Cd14, Cdh1, Cdv3l1, Cept1, Ces1c, Ces1e, CES5, Cfi, Chmp5,
Chpt1, Chrac1, Churc1, Clk4, Clns1a, Clpx, Cltc, Cmbl, Cmc1, Cnot10, Col4a1, Commd6, Coq3, Cox14, Cox7b, Crot, Cth, Ctsl, Cyb5a, Cyp1a2, Cyp2a2, Cyp2c22, Cyp2c6, Cyp3a23-3a1, Cyp51,
Cyp7a1, Dcxr, Ddx27, Decr1, Dhtkd1, Dnajc15, Dph3, Dpyd, Dpys, Dram2, Dusp11, Ebp, Eef1b2, Egfr, Ehhadh, Eif2s1, Eif2s2, Eif3h, Eif4a1, Eif4e, Ephx1, Erlin1, Fads1, Fahd2a, Fam98a,
Fetub, Fmc1, Fmo5, Ftcd, G6pc1, Gck, Gk, Glod5, Glyatl2, Gnpnat1, Gsr, Gsta2, Gstm1, Gsta3, Gstt3, Gtf2h5, Havcr1, Herpud1, Hexa, Hibadh, Hmgcr, Hmgcs1, Hnrnpf, Hnrnpk, Hnrnpm, Hprt1,
Hrg, Hsbp1, Hsd17b6, Hsd3b7, Hspa8, Hspe1, Hypk, Idi1, Inmt, Insig2, Irf7, Itpa, Kansl1l, Kcna2, Kdelr2, Klc1, Pnp, Klkb1, Lactb2, Lage3, Lmbrd1, Lrp11, Ltap1, Mat1a, Mbl1,
Me1, Med21, Mgat1, Mgmt, Mgst1, Mif, Mrpl15, Mrpl16, Mrpl18, Mrpl28, Mrps31, Nae1, Naxd, Ndfip1, Ndufa3, Ndufb11, Ndufb5, Nedd8, Nfe2l2, Cbfb, Nme1, Nme2, Npm1, Nqo1, Ntmt1,
Nudt7, Oas1k, Osbpl9, Pabir1, Pbld1, Pdcd6ip, Perp, Pfdn5, Pgcka1, Pgrmc1, Pitrm1, Pkdcc, Plcg1, Plrg1, Pnpt1, Polg2, Polr2g, Pon2, Pop5, Ppa1, Ppp1cb, Prdx1, Prdx2, Prodh2, Psma4,
Psma5, Psma6, Psmb10, Psmb3, Psmb7, Psmc1, Psmd2, Psme1, Rab11a, Rab5if, Rack1, Rbbp7, Rbis, Rbp1, Rdh7, Reep6, RGD1564906, RGD1565157, Rheb, Rnase4, Rnaset2, Rnf139, Rnf19a, Rnf7, Rnls,
Rpl23, Rpl32, Rpl35a, Rps10, Rps17, Rps19, Rps3a, Rps5, Rps6, Rps8, Rpsa, Rsl1d1, Sar1b, Sec23b, Selenof, Serpina10, Sf3b3, Slc10a1, Slc22a18, Slco2b1, Smad5, Snrnp25, Snrpel1, Sod1, Sorbs2,
Spcs3, Spp2, Srd5a1, Srsf11, St3gal6, Stt3b, Sub1, Sult1a1, Sult1b1, Sult1e1, Sult2a1, Tbca, Tbce, Tcp1, Tgoln2, Timcc, Timm8a1, Tm9sf2, Tmed7, Tmem11, Tmem14c, Tmem256, Tmem50a, Tmt1a, Tpt1,
Tram1, Tsc22d3, Tsku, Ttn, Txn1, Txndc12, Uba2, Ube2l6, Ube2v2, Ubl3, Ugp2, UGT1A6, Ugt2b15, Unc50, Uqcrh, Usp18, Usp3, Vps33b, Washc3, Wdr12, Wfdc2, Yrdc, Ywhah, Zc3h15-ps3, Zfand6,
Zfp354a

Down-regulated or lower (298):
Abcb11, Abcc6, Abhd14b, Acaa2, Acadl, Acadvl, Acly, Acsl1, Adh1c, Adi1, Ahcy, Ak3, Akap4, Akr1a1, Aldh3a2, Ang, Apoc1, Arhgef19, Asgr2, Atp5f1d, Atp5mc1, Atp5mc2, Atp5mc3, Atp6v0b, Atp6v1c1,
Bckdhb, Bri3, Bsg, Btbd1, C13h1orf115, C1qa, C1qb, C1qc, C3, Ca3, Cavin3, Ccdc47, Ccl6, Cd302, Cd74, Cdip1, Cdo1, Chd3, Cib2, Cideb, Cisd1, Cisd3, Clp1, Clu, Cnot8,
Col18a1, Comt, Copa, Cops9, Copz1, Cp, Cpb2, Cpn1, Crym, Csad, Csrp1, Ctdsp1, Cxcl1, Cxcl12, Cxxc5, Cycs, Cyp2c11, Cyp2e1, Cyp3a18, Cyp4f6, Dab2ip, Ddc, Degs1, Depp1, Dexi,
Dgat2, Dio1, Dmgdh, Dnase1l3, Dpm2, Echs1, Eci3, Eef2, Egln1, Ei24, Eif5, Enpp2, Ephx2, Erp29, Esd, Etf1, Ethe1, F10, Fabp7, Fah, Fasn, Fbp1, Fbxo9, Fbxw5, Fcna,
Fgb, Fmo1, Fmo3, Fth1, Furin, G0s2, Gadd45gip1, Gamt, Gbe1, Gc, Gcgr, Gckr, Gjb1, Glmp, Glul, Gnb1, Gnmt, Grhpr, Haao, Hacl1, Hadh, Hal, Hao2, Hmga2, Hmgn1,
Hp, Hsd17b2, HSD3B, Hspa5, Iah1, Ibsp, Icam1, Id3, Igfbp3, Ilk, Isca2, Itih3, Itm2c, Ivd, Khk, Lamp1, Lamp2, Lamtor2, Lcat, Ldha, Ldhal1, Lhpp, Lipc, Lman1, LOC100125365,
Lrp1, Macrod1, Mag, Manf, Map2k5, Mdfic, Mgat4b, Micos10, Mocs1, Mpc1, Mpnd, Mpp1, Mpst, Mrfap1, Mrps24, Mrps28, Msrb1, Mtarc1, Mtarc2, Mtch2, Myadm, Nap1l4, Ncln, Ndufb10, Ndufb8,
Ndufs7, Nedd4, Nek7, Nipsnap3a, Nit2, Nlgn2, Nr1h3, Nrbp2, Nrep, Nsdhl, Nudt14, Nupr1, Oaf, Orm1, Os9, Osgin1, P4hb, Pah, Pck1, Pdia3, Pecr, Pemt, Pfkfb1, Pgap6, Pgk1,
Phb2, Phlda3, Pigr, Pkig, Pklr, Plbd2, Plg, Pc, Polr2i, Pon1, Popdc2, Prcp, Prkd3, Proc, Prodh1, Prph, Psmd9, Psmg1, Ptcd3, Pts, Pttg1ip, Pxmp2, Rab29, Ran, Rarres2,
Rbm8a, Rcl1, Rdh16, Retsat, Rida, Rmnd5a, Rnf10, Rpl10, Rpl39, Rpl6, Rps11, Rps15, RT1-Da, Scp2, Sdf2l1, Sdf4, Sdhb, Sec11a, Selenop, Serf2, Serp1, Serpina3c, Serpina3m, Serpina3n, Serpind1,
Serping1, Sert1, Sigmar1, Slc25a10, Slc25a30, Slc37a4, Slc38a3, Slc66a2, Smim14, Smpd1, Snw1, Snx3, Sparc, Ssr2, Stac3, Stard10, Stat2, SULT1C1, Sumo3, Swi5, Tagln2, Taldo1, Timm10, Tm4sf4, Tmbim6,
Tmem176a, Tmem205, Tmem53, Tprg1l, Trappc1, Trappc5, Tsc22d1, Tst, Ube2b, Ubl4a, Ugdh, Unc5a, Upb1, Urah, Use1, Vegfa, Wbp1l, Wbp2, Yipf1, Ypel3, Zeb1, Zfp36l1, Zfp598
